Organism: Rattus norvegicus
Source: Enrichr library Disease Perturbations from GEO
Set type: genes differentially expressed in disease samples or models against controls
Resource: http://www.ncbi.nlm.nih.gov/geo/

Up-regulated or higher (297):
A1I3, Adh1c, Ahsg, Akr1d1, Alb, Alcam, Ambp, Anxa1, Anxa2, Anxa5, Apoa1, Aprt, Arpc1b, Arpc2, Arpc5, Atp1b1, Atp5f1a, Atp5f1c, Atp5f1e, Atp5mc2, Atp5mc3, Atp5pb, Bcl2a1, Bgn, Birc3,
Btf3, C1r, C1s, C3, C4a, C9, Ccn2, Cct5, Cd53, Cd74, Cd83, Cfi, Cks2, Col1a1, Col1a2, Col4a1, Col4a2, Col5a2, Col6a2, Comt, Coro1a, Cox6c, Cox7b, Cp, Cpa3,
Crip1, Crp, Cst3, Ctsh, Cxcr4, Cygb, Cyp2c22, Cyp2e1, Dap, Dbi, Dcn, Dmbt1, Dpt, Dstn, Dusp2, Ednrb, Eef1b2, Eef1g, Eef2, Eif3e, Eif3m, Eif5a, Emp1, Emp3, Eno1,
Epcam, Ephx1, Errfi1, Ezr, Fabp4, Fau, Fbn1, Fdps, Fgg, Fgl2, Fhl2, Flna, Fn1, Ftl1, Fxyd5, Gapdh, Gask1b, Ghitm, Gja1, Glo1, Glrx, Gpnmb, Gpx3, Gstm1, Hamp,
HBA1, Hbb-b1, Hmgn1, Hp, Hpd, Hpx, Hrg, Hsd11b1, Hspd1, Hspe1, Ifi27l2a, Ifi30, Igf1, Igfbp1, Igfbp7, Il2rg, Impdh2, Itih3, Itih4, Krt18, Krt8, Laptm5, Lbh, Lcn2, Lcp1,
Ldha, Lgals1, Lgals3, Litaf, Hbbl1, Eef1a1l2, LOC100360491, LOC100361467, LOC100362049, LOC100363838, LOC100912446, LOC290071, LOC688090, Rps2-ps42, Lox, Loxl1, Lpl, Ltbp1, Ltbp4, Lyz2, Mcpt1, Mfap4, Mgp, Mgst1, Mmp2,
Mmrn1, Myl9, Naca, Nme2, Npm1, Nr4a3, Oaz1, Odc1, Orm1, Ostc, Pabpc1, Pabpc4, Pcbd1, Pcolce, Pdgfra, Pdia6, Pebp1, Pfn1, Pgam1, Pigr, Pkig, Plat, Plod2, Ppia, Ppib,
Prdx2, Prnp, Prss23, Psme1, Pzp2, Rac2, Rack1, Ramp1, Ran, Rarres2, Rbp1, RGD1564318, Rgs1, Rgs2, Rnase4, Rpl10, Rpl10a, Rpl11, Rpl12, Rpl13a, Rpl15, Rpl17, Rpl18, Rpl18a, Rpl19,
Rpl22, Rpl23, Rpl23a, Rpl24, Rpl26, Rpl27, Rpl27a, Rpl28, Rpl29, Rpl3, Rpl31, Rpl32, Rpl34, Rpl35, Rpl36a, Rpl37, Rpl38, Rpl4, Rpl41, Rpl5, Rpl6, Rpl7a, Rpl8, Rpl9, Rplp0,
Rplp1, Rps10, Rps11, Rps12, Rps13, Rps14, Rps15, Rps15a, Rps16, Rps17, Rps18, Rps19, Rps2, Rps20, Rps21, Rps23, Rps26, Rps27a, Rps28, Rps3, Rps3a, Rps4x, Rps5, Rps6, Rps7,
Rps8, Rps9, Rpsa, RT1-Ba, RT1-Bb, RT1-Da, S100a11, S100a4, S100a6, Sdc4, Sec61b, Sec61g, Serp1, Serpina1, Serpina6, Serpine2, Skil, Slc25a3, Slpi, Snrpel1, Snx3, Sparcl1, Spint2, Spp1, Spp2,
Ssr4, Stard10, Stmn1, Sult1b1, Sult2a6, Sytl2, Tagln, Tf, Timp1, Tm4sf4, Tmem123, Ttr, Tubb4b, Uba52, Ugt1a7c, Uqcr10, Uqcrfs1, Vdac2, Vdac3, Vim, Vtn, Ybx1

Down-regulated or lower (302):
Acer2 Ackr5 Acsl5 Adam17 Adamts1 Adgrf5 Adgrl4 Adipor1 Akr1b1 Amotl2 Ap1b1 Aplp2 Apoc1 Apoe App Aqp1 Arl15 Arl4a Arsb Atf3 Atf4 B2m Bace2 Bag3 Bmp2
Bmp6 Bst2 Btg2 Ca3 Calm1 Calml4 Cavin2 Ccdc80 Ccl5 Ccn1 Ccnl1 Cd151 Cd164 Cd47 Cd81 Cdc42ep2 Cdc42ep4 Cdh5 Cdkn1c Cdo1 Cfb Cidea Clec4f Clk1 Cln8
Cltc Cnn3 Cracr2b Ctbp2 Ctnna1 Ctsa Ctsd Ctsl Cxcl1 Cxcl10 Cxcl9 Cyb5r3 Cyp26a1 Cyp27a1 Cyp2b2 Cyp2c11 Cyp4b1 Cyyr1 Dab2 Ddx17 Ddx3x Ddx5 Degs1 Dhrs3 Dlc1
Dnaja1 Dnajb1 Dnase1l3 Dpp4 Dusp1 Ece1 Ecm1 Egfl7 Egr1 Ehbp1 Ehd3 Eif4a2 Elk3 Emcn Eng Enpp4 Epas1 Esam Esm1 Ets1 Exoc3l1 Exoc3l2 Fcgr2b Fcgrt Fcho2
Flnb Flt1 Fosb Gab1 Gabarapl1 Gadd45b Gadd45g Gata4 Gatm Gda Ggt5 Ggta1 Gng11 Gpr146 Grina Grn Gsta1 Gstp1 Gypc Hes1 Hexim1 Hmox1 Hoxa5 Hpse Hspa1a
Hspa1b Hspa8 Hspb1 Hsph1 Htra1 Hyal2 Icam1 Icam2 Id1 Id3 Ier2 Ier3 Ifi27 Ifit3 Ifitm1 Ifitm3 Il1a Il6st Inpp5a Irf1 Irf7 Islr Itga1 Itm2b Itm2c
Jun Junb Kbtbd2 Kdm6b Kdr Klf2 Klf4 Klf6 Klhl13 Lamp2 Laptm4a Lats2 Lhfpl2 Lima1 Lipe Lmcd1 LOC100910973 Mup4l1 Depp1 Rup2l1 Tcim Fam237a Lrg1 Lrrc58
Ly6e Lyve1 Macf1 Maf Man1a1 Man2a1 Mapk12 Marcksl1 Mat2a Meis2 Mink1 mt-Co1 Mt1a Mt2 Ndrg1 Nfe2l2 Nfkbia Notch1 Npr1 Nr4a1 Nrp1 Nt5c3a Nucb2 Oaz2 Obp3
Pcna Pde2a Pecam1 Pgm5 Pim3 Plekhf2 Plk2 Plpp1 Plpp3 Plxnd1 Pnp Ppp1r10 Ppp2r5a Prkch Psap Pxn Rab5c Ramp2 Rapgef2 Rapgef5 Rasgrp3 Rasip1 Rassf1 Reep3 Rfk
Resf1 Rhob Rmi1 Rnd3 Rsrp1 RT1-CE12 RT1-CE16 RT1-CE2 RT1-S3 RT1-T24-3 RT1-T24-4 Rup2 S100a16 S1pr1 Sat1 Sdcbp Selenop Sema6b Septin11 Serinc3 Serpinb6a Serpinb9 Sertad1 Sft2d1 Sgk1
Sh3bp5 Shank3 Shisa5 Slc37a1 Slc39a1 Slc39a8 Slc3a2 Slc61a1 Smtn Snx2 Snx33 Socs3 Srgn Srsf5 Stab1 Stom Strn3 Tacc1 Tcn2 Tfpi2 Tgfbi Thrsp Tie1 Tinagl1 Tjp1
Tmcc2 Tmem176b Tmem204 Tmem88 Tmem9b Tnxb Tpp1 Tprg1l Tpst2 Tsc22d1 Tspan12 Tspan14 Tspan4 Tspan7 Tspan9 Ttyh3 Txn1 Txnip Uaca Ubb Ubc Vat1 Vcam1 Wsb1 Xdh
Zfp36 Zfp36l1 Zyx

Set: Hepatic Cirrhosis C0023890 rat GSE1843 sample 372
Study: GSE1843
